Organism: Homo sapiens
Source: Harmonizome dataset CMAP Signatures of Differentially Expressed Genes for Small Molecules
Set type: small molecule perturbation
Association: gene-small molecule associations by differential expression of gene following small molecule perturbation
Measurement: gene expression by microarray

Increased expression (100):
ADCK2, MAP7, PMCH, INPP5B, ZNF408, AP5Z1, XIAP, RARG, ZFP36L1, ARNT, ABCB8, FA2H, RNFT1, GOLGA1, SREBF2, GREB1L, ZNF358, VASH1, RELB, KDM7A, NMBR, MARS1, R3HCC1L, ENPP4, C10orf88,
PNPLA4, TMEM231, PHTF2, PLCG1, PMS2P2, MED7, IFI44L, PIDD1, TMEM242, SS18, SIRT6, MED16, ATP9A, GDAP2, RBM19, PLCG2, EHMT2, MSL3, PRR15L, VAC14, SYNJ2, ZNF75D, ANOS1, MIA2, L3MBTL1,
CREBZF, SEMA3F, TLE4, RECK, MOCS3, IL1RN, CBFA2T2, ING1, ZNF277, PTPN11, FLI1, C1S, CLDN14, PKP3, TUBGCP2, BAHCC1, ZNF84, DZANK1, RPAIN, MTMR1, NAAA, SLC1A3, FYB1, SYNPO, USP19,
CCDC9, ZER1, COPS8, CASK, HPS4, SLC9A5, RALGAPA1, ITM2B, GSR, DIO3, ASB13, RAB11FIP3, MTUS1, QKI, MPZL2, SYT17, SDC2, ZNF467, DAGLA, DPF3, VAMP1, EGFR, MRTFA, FAM174B, CIDEB

Decreased expression (98):
ABTB2, ACTG2, ACTR3B, AGPAT3, ANAPC2, ANG, ANKFY1, ANXA2P3, AP3M2, ARF5, ASCC2, ATP13A2, ATP8B1, AUH, BAP1, BCL2L2, BCORL1, CALCOCO1, CCNE1, CCZ1B, CDC42EP1, CHAC1, CLASRP, CLEC16A, CPSF7,
CTAGE9, CTNNBL1, CUL9, DFFB, DGCR11, DUS2, ECHDC1, EVPL, EXOSC5, FAM193B, FANCE, FEM1C, FGGY, GATA6, GTF3C5, H2AC8, HOXC8, HSD17B2, IPO4, KCTD15, KRT4, KYAT1, LCP1, MAGEF1, MANSC1,
MAP6D1, MEIS3P1, METTL25B, MFGE8, MTG1, MTRF1, NEDD4, NT5C, ORAI3, OSMR, P2RX5, P3H4, PALMD, PDZD2, PELP1, PITPNM1, PLA2G15, PLCD1, POLI, POLR3D, POMT1, RBL1, RCBTB2, REPS2, RNF126P1,
RPGR, RPS17P5, SAMD9, SDC3, SETMAR, SHPK, SLC12A8, SLC31A2, SLC75A1, SPSB1, TCTN2, TGFB3, TIMM9, TNKS2, TNS2, TOE1, TOR4A, TPST2, TRPM2, TUBA3C, UBTD1, WARS2, ZNHIT2

Set: asiaticoside-7244
